SQSTM1
Homo sapiens, Harmonizome dataset LINCS L1000 CMAP CRISPR Knockout Consensus Signatures

sequestosome 1. This gene encodes a multifunctional protein that binds ubiquitin and regulates activation of the nuclear factor kappa-B (NF-kB) signaling pathway. The protein functions as a scaffolding/adaptor protein in concert with TNF receptor-associated factor 6 to mediate activation of NF-kB in response to upstream signals. Alternatively spliced transcript variants encoding either the same or different isoforms have been identified for this gene. Mutations in this gene result in sporadic and familial Paget disease of bone. [provided by RefSeq, Mar 2009] (NCBI Entrez Gene Database, 8878)

Link: https://ncbi.nlm.nih.gov/gene/8878
Set type: gene perturbation
Association: gene-gene associations by differential expression of gene A following perturbation of gene B
Measurement: gene expression by L1000 assay

Increased expression (250):
USP7, TM9SF3, PAK1, NUCKS1, SIRT3, PUF60, FCER1A, GRIA2, GANAB, MSLN, SORD, SPON1, LGALS13, RAD23B, RPS4Y1, GPM6A, CHEK2, KIF20A, SCGB1A1, DIRAS3, LRIG1, HSD11B1, THYN1, CEP55, IL27RA,
DPYSL3, ANXA6, NELL2, NKX3-1, SRD5A1, SOX11, DHCR7, NMT2, ANG, ECI2, FABP7, LTA4H, NMU, DLGAP5, ENO2, SORL1, WFDC2, CD1E, PCP4, TMEM158, GSAP, LAPTM5, LMNB1, ALCAM, ACP6,
CCNA2, HBB, WNT5A, MTMR11, BIRC5, NEK2, PRDX2, ACSL5, RHOA, PSRC1, HYOU1, STEAP1, HAUS4, GLO1, CD2, GAPDH, PTPRZ1, ALDH1A2, NTS, IGFBP2, CHI3L1, KIF11, SHTN1, ACP3, TRMT5,
CYFIP1, DDOST, IMPDH2, CCR2, PRMT1, H2AX, CDS1, AP1S2, OIP5, HELLS, PRKCA, TAF15, TAL1, CES1, FBXO11, GREB1, RNASEH2A, RTN1, PBX1, NRGN, ASF1B, KIF15, CSRP3, HNRNPA3, SLC22A4,
CIT, SFTPA2, KDM5D, DEPDC1, RPRD1A, CD1D, EIF1AY, THAP12, SIAH2, NEIL3, SPTLC1, COPS7A, HMBS, SERPINA3, GSTA4, HLA-DQA1, NOD2, AQP4, RNF41, UBE2S, SMC2, GLUL, MAP2K6, RRM1, PRKAG1,
APPL1, DACH1, BCLAF1, TM6SF1, PSMC3, ESR1, BCHE, DDR2, DHTKD1, MAOB, NDP, GSTO1, LGR5, KRCC1, SRSF1, SLC26A2, PDIA3, POLE2, SPC25, ATP2B4, TMEM255A, CYP2B6, ALG8, RGS10, BEX3,
SUB1, RDH11, NUDT21, DHFR, PBK, CPVL, GIMAP4, ASH2L, PSIP1, HPF1, H1-0, CLNS1A, RNF130, MAP3K5, PRPF19, PHB2, CETN2, MIPEP, DUT, NCAPD3, ALDH1A1, TTK, PRC1, EXPH5, FMO3,
KIF1B, RBMX, SLC37A4, ESD, CCDC47, CPS1, COQ2, HMGCS2, SRR, TMEM254, CTNNA2, TFF1, DDHD2, C1R, CYP7A1, DNTT, CPD, CDC25C, ACAD8, REEP1, HSDL2, ACSL6, LEF1, RETREG3, MSMB,
SELL, PEA15, CD99, ARL3, ACTB, CSPG5, GRAMD1C, HP, ZBED8, INSIG1, PRKDC, CYC1, GALNT12, PER3, DCXR, CD151, SCAMP1, PCSK1, AMPH, UFSP2, KIF4A, OTULINL, ADH1C, HGSNAT, ATP10B,
PEX11A, EIF2AK2, GEMIN2, PGD, TMSB15A, NUSAP1, TFF3, ZBTB38, SAMHD1, NUP37, CYP2E1, NUDT6, ZBTB18, CYP39A1, HMGN5, CALML4, UQCRC2, CDC6, SULT1B1, ACP2, RLN1, AQP9, KDM1A, RMI1, ZNF274

Decreased expression (249):
CXCL14 DNMT3A HSPA1A MGLL CRYAB KRT14 PEG10 S100A9 FABP4 GADD45A PROM1 ADIRF GJA1 POSTN GNG11 DYNLL1 RND3 H1-2 IER5 PLK2 IFI27 TM4SF1 SNAI2 RRAGD CCNG2
KRT17 HSPA2 MT1G CTSD SGCE CLEC3B BICC1 PFKFB3 XIC CITED2 HSPB8 LIMCH1 IFI6 MIR22HG SERPINB2 ASS1 TFRC TFPI2 ISG15 RAB9A SWAP70 DUSP5 MT1X MT1H TWIST1
PLAAT3 SLC31A2 HMOX1 TRIM29 RGS16 FNDC3B ACKR3 FSCN1 PTGER4 AMOTL2 RRAGC DAB2 DDX21 FN1 IPO13 TUFT1 MT1E AKR1B1 PLS3 GLS PERP HSPA6 ECM1 CTSA RTN2
PLXNB2 STC2 ARHGAP29 SCPEP1 APOD EFHD1 PLXNA1 MFAP5 MX2 GPNMB H2BC5 PMP22 ZEB2 CXCL13 RFTN1 GREM1 SPATA20 KRT16 LAMB1 LPAR1 THBS1 NOTCH1 TIMP3 MT2A TENT5A
CTSK MINK1 FBLN2 SQSTM1 PLVAP COL15A1 KRT23 GPRC5A COL6A3 PLEKHM1 ATF3 SLC20A1 ARMCX1 COXFA4L2 H2BC12 SLIT1 PDGFD DKK1 GUCY1A1 SAMD4A ITIH5 KLHL24 SMAD7 MMP1 AREG
AHR PRSS3 CCL13 ELF4 ADGRF5 CSRP2 CRIM1 ADAMTS1 IGF1R MT1HL1 PAPSS2 JAG1 WASL JMJD6 MICAL1 TGFBR3 LAMA5 AMIGO2 MT1F GULP1 PDGFRB MAST4 CDKN1A UPP1 S100A2
MX1 S100A8 MYO1B SLC75A1 TNS3 WSB1 ADM FABP5 GOLGA8H POLR2D IL1RN GPX3 GOLGA8A PLIN1 S100A11 GAS1 PPP1R3C ARMCX3 CD248 LYPD3 CA12 ACTN4 SCGB2A2 IFIT3 BASP1
BAMBI FOXD1 PXDC1 GLA PLXND1 GGT1 SLC2A6 DDIT3 RPS27L KRT19 GPR137B VASP IFIT1 REG1A MXRA5 NID2 ACTA2 ISYNA1 P2RX5 JUP H2AC6 XAF1 MARCKS EGFL6 RGL1
IRF7 KRT7 RIN2 S100A7 RHOBTB1 MMD NXN COL6A2 SGK1 DAAM2 ANK2 RSAD2 CYP26B1 CCN3 IFIT2 STX3 ANGPTL2 CLTB GDPD3 MYCN GALC CRABP1 HIP1R GCH1 CDH11
CXCL8 BGN AKAP9 TXLNA FMO1 HSPH1 ZNF423 FBLN1 PCOLCE EPHA2 IGF2R RNASE1 SASH1 SSPN MAFG ABCG1 CFD IGF2BP3 RHOF ADIPOQ HTRA1 DNAJB2 CRISP3 TMEM140
